Organism: Homo sapiens
Source: BioGRID ORCS
Library: TKO (Toronto Knockout) v1 (CRISPRn, knockout, Cas9)
Format: Pool, negative selection
Genes scored: 16935
Analysis: Delta Z scores
Hit criterion: Score.1 (Z-score) >= 2.0
Study: MacLeod G (2019), PMID 30995489

Hits (281):
FANCC FANCA STARD3NL FANCF FAAP100 ADORA1 SEMA6A GALK1 SHE TOX2 ZEB2 MMD CLASP1 TPM1 TBKBP1 HEPHL1 ING5 BTBD19 PHF19 CDC40 METAP1 FTO ZNF217 BRAP COL28A1
TSLIG2 RNASEH2A PIKFYVE RBM46 RSPH14 CARD10 TRIP6 ADAM10 SHF NSMCE1 TERF2IP GNS POLR3GL DDR1 FLVCR2 SLC34A2 EIF4G3 DDAH2 DAGLA SLC66A1 SNIP1 USP20 SPNS1 FASTK SIRAL2
RRM2B MMP16 CNOT6 NPLOC4 PNPLA6 PI4KA ATPSCKMT FFAR2 COPS6 LEMD3 FANCB GCGR CD9 URI1 LTBP1 MRC2 HNRNPA2B1 SLC6A9 PTPRH IMMT CHMP1A SLC19A1 STAT3 ZNF346 BCAT1
RALGDS CPSF3 COQ8B NOM1 NKD2 CA3 YAE1 PTPRN2 PACSIN3 NUP153 SLC22A23 DCTPP1 TMEM18 CLASRP GABPB2 CDK18 LMTK1 FAAP20 PHETA2 TEKT5 GNL2 DGKI ZW10 CRELD1 EID2
LCN8 ORC6 DHRS13 PPRC1 UROC1 ZFR F5 MARCHF4 BRWD1 MPP2 FANCE TIPARP ANTXR1 VGLL2 INTS14 DESI1 SPATS2 ANKH SKOR1 TNFRSF13B C17orf107 HCFC1 EVA1C FCRL1 SELENOH
RAX2 PTCD3 U2AF2 UBA2 SLC5A10 OR6N1 CAPG ANHX SIM2 MIOS CABP4 TNRC6C DYNC1LI1 NT5M MYOF LRRN4 NIBAN3 MGARP ZNF750 KIF2C DGKQ CSDE1 PRMT7 MVB12A CREB3L3
RNF182 C11orf52 TNRC18 ITGB1 NPAS2 FZR1 BCDIN3D SRCAP KLHL7 BCL7A LRRC43 TONSL SGSM1 NFX1 TNFRSF10A EXO1 DIP2A ZC3H7A PGM5 TAGAP NCDN SLC35B1 STK4 NSRP1 CPSF6
CCNB1 NXNL2 CDHR1 MAPK3 APBB1IP CDC42EP3 AP3D1 CDC42EP1 SLC2A9 ABHD1 TPCN1 PAQR4 CEP152 TRIM29 CSRP1 LCN15 SPTLC2 VWA1 ARMCX1 BLMH HADHB ACTBL2 GABBR1 NAA10 TOMM70
YTHDF2 POFUT2 RHBDD3 PGPEP1L PPIP5K1 PEX1 KDM4C WDR83 PCIF1 ADAMTS5 MYO1F TMEM132C PTCRA PPARD GABARAPL1 EBAG9 LIN7C SERPINB1 ZGPAT HOXB5 PDP2 MAP4K5 RAB3D FNDC8 IER5
PHF1 MMP25 PLK3 TIGD5 EPHB1 ACAN MYO9A NOS2 TPO CSAD PHLDB3 ALDOB CDK6 ZDHHC22 CCDC136 ARL15 SMC1B LBP BHLHE22 SGPP2 HUS1 RBMXL2 PRPF4 NUP160 B4GALNT3
FAM135B TAF1 PGC NT5C GFM1 MYBPH LHX8 GRAP2 MRPL58 MRTFA RRP1B ZGRF1 NFAT5 LSM14B HELZ PPP4R3A NACC1 PHC2 CACNA2D4 GARS1 BPIFB4 VSIG10L HUWE1 HOXC4 CDH12
OGFR DTD2 CUL3 RASL10A KLRG2 PKDCC

Screen: Increased drug sensitivity in G523NS-Cas9, Temozolomide 20 LD (%Lethal Dose)
Phenotypic readout: cell proliferation|the authors compared Bayes Factor scores from TKOv1 infected glioblastoma cells screened in the presence and absence of sub-lethal doses of TMZ to determine genes that sensitize cells to the drug
Cells: G523NS-Cas9 (Glioblastoma Cell Line)
Setup: Drug Exposure, 14 Doublings, Temozolomide 20 LD (%Lethal Dose)
Phenotype: response to chemicals
